Gene list: CPC006 HEPG2 6H-BRD-K19295594-11.1
Species: Homo sapiens
Database: Enrichr library LINCS L1000 Chem Pert
Set type: genes differentially expressed after treatment with a drug or compound
Resource: https://clue.io/

Up-regulated or higher (94):
SH3BP5 ZNRF4 DPYSL3 RAC2 APBA1 DPYSL4 ZNF148 REEP5 GABRB3 AP2S1 DCAF10 PRKAR1B PTPRF HYMAI CDC40 SLC5A6 HNRNPAB NPRL2 GLP2R AGPAT1 PLCE1 BCLAF1 GRID2 COPZ2 CTDSP2
C5 COL8A2 GTF2E2 ADAMTS8 DEFB1 MVB12B CACNG4 PAN2 ANP32A HSD17B11 SLC14A2 CLDN15 ARHGAP35 UTP14A ADH5 CCR9 CACNG5 LAP3 AKR1B1 CA4 RBM15B ZP2 FAM149B1 ACKR4 MIR9-1HG
CACNA1I BMP10 CARMIL1 COIL CEP76 ATXN10 KIF5C C11orf71 CCDC59 CREB1 CYP51A1 DOCK9 ZNF839 ZNF821 EN1 BCR BEX4 ZRSR2 HDAC6 COQ8A IFNGR1 HTR5A FAIM C1orf35 AK2
ACSBG1 ASRGL1 FBXL12 ATP6V0E2 JPT2 CALU CCL25 ARID3B ABI2 SMNDC1 DGCR11 HOMER2 NPHP4 DHRS12 CHKB AASS ARHGAP33 ARIH1 ADAMTS7

Down-regulated or lower (40):
AAGAB, ACKR2, AGGF1, ALDH6A1, AP3S2, ARFRP1, ATP8B4, BZW1, CALD1, CASP10, CCDC88A, CENPC, CHST3, CNOT4, COX7C, CPA2, CREB3L1, CTTN, DAXX, DNAH3, DTNB, EED, EML3, HESX1, HFE,
IFI44L, IL16, INTS9, ITGA2B, KIF14, LDAH, MELK, NCR1, OXCT1, PDE4DIP, PVR, SUGCT, TNFRSF21, TOX4, VPS51
